Gene set: CRCGN008_HEPG2_24H:H01
Species: Homo sapiens
Database: Harmonizome dataset Carcinogenome Chemical Perturbation Carcinogenicity Signatures
Description: p-rosaniline.hcl 40.0 um perturbation at 24 h in HEPG2 (Carcinogenome)
Set type: small molecule perturbation
Association: gene-small molecule perturbation associations by differential expression of gene following small molecule perturbation
Measurement: gene expression by L1000 assay

Increased expression (1000):
CDPF1, INPP1, FHL2, ANKRD10, GFOD1, TXNRD1, ANO1, CAB39, TRIB3, POLD4, FOSL1, MYC, LRP10, ARHGEF2, KIFBP, MTHFD2, DDIT4, IGF2BP2, TIPARP, HERPUD1, GFPT1, TRIM13, STX1A, MICALL1, GADD45A,
KLHL21, DNAJB2, NR1H2, IER3, ZFP36, TIMP2, LCN2, ACOT9, FOXJ3, PTPN12, NPC1, IL4R, SMAD3, EGF, RGS2, ZMIZ1, ABHD4, FOXO4, LSR, CASK, EGR1, CTNNAL1, HSPA1A, TICAM1, TOMM34,
MVP, MOK, TES, DDX10, PRKCD, PTK2, SQSTM1, ADO, ATP11B, MYH9, IGFBP3, KDM5A, CASC3, RALB, LYN, DSG2, PMAIP1, ADGRG1, PTGS2, SRC, H2BC21, LOC128125814, PPARG, NMU, CCNA1,
ALAS1, EPS8, EGFR, NUP58, TP53BP2, AGO2, SLC3A2, NPDC1, ASCC3, TSC22D3, TERF2IP, BTG1, VAT1, KAT6A, SYF2, CAMTA2, PLEC, ATF6, RFC2, PPARD, EPN2, TBPL1, TRIB1, RAB11FIP2, RHOG,
KHDC4, TCERG1, BPHL, FBXO7, GNAI1, NRBF2, MACF1, RELB, GCC1, BAG3, RRAGA, TIMP1, PPP2R3C, HPSE, LARP6, RSF1, E2F2, FLNB, MAP7D1, TBP, IFRD1, UBE2H, NOTCH1, AXIN1, PSPC1,
JAK1, NIBAN1, TNIP1, PDGFA, AFF4, SUPT6H, FASTKD5, ANKRD12, SERPINB2, SMNDC1, RAP1GAP, PALM2AKAP2, ZYX, WASHC4, CRK, MAFF, TGFB1I1, CFLAR, GRB10, STRN4, EIF4EBP1, TNIP2, CYCS, YME1L1, RAB8B,
PHKA1, ITCH, JADE2, PRAF2, JOSD1, SLC75A1, ITGA5, CSGALNACT2, PIP5K1C, OSGIN2, PELO, CAP1, PLK3, CDK17, RAB3GAP1, HOMER2, KLHL4, GNB5, MAP2K1, GTF2E2, CYP19A1, ANXA11, CYTH2, RAB9A, BANP,
ALDH1A3, VPS37C, AKAP12, MMAB, BCL10, ZNF227, PELI1, PSMD2, MMRN2, SLC25A13, ARAP3, EIF3D, PCDHGA5, TFE3, MAP1S, YARS1, MSRA, MTHFD2L, MAST2, RBM15B, RAB33A, KDM5C, ZNF7, RPS6KA2, PDE8A,
CBX4, MAPK8, EDDM3B, JMJD6, KLF7, TMBIM1, CLPX, MSN, MGAM, IL1RAPL1, UBXN7, KLF13, ATF4, SYNJ2, CLCF1, UIMC1, GAREM1, MNT, FFAR1, BPI, SUN2, SERINC1, MIER2, TET3, VWF,
PIK3CA, FEM1C, C2CD2L, HSD3B2, CCL22, SH2B3, H2BC6, RPP38, ZNF574, VSIG2, SLC38A2, CUL4B, CDK7, ACTN4, PPM1E, PELI2, GARS1, IER2, CCDC92, ABTB2, CYP4F3, DRD1, MON1B, CDCP1, EEIG1,
HSPG2, ZNF281, RUSC2, MARCHF5, THSD7A, IGF2R, SLC49A3, UBQLN2, PDZD8, ATP6V1D, SLC7A1, CTSL, RNF115, PLCL1, GHITM, DUSP5, MGLL, MKNK2, UPP1, MBNL1, ZNF79, LRRC8E, FRY, TARS1, DNMBP,
ZNF286A, DYNC1H1, CHST7, ADGRG3, SPECC1L, ZBTB10, KPNA4, CDC42EP1, GABARAPL1, ADAM7, ZNF143, PXDC1, IL11, ZBTB43, ABHD6, CAB39L, ZNF189, KMT5A, SEC62, TAC4, CREB1, RNF111, NCK2, CEACAM8, CBL,
GTF3C3, ADORA2B, SPSB1, HLA-DRA, MCHR1, TGM5, MEF2D, PHF20L1, SNIP1, KDM3A, SMURF1, CSNK2A2, ATF3, FRS2, FAT1, CDC37L1, DUSP4, MEF2B, ECE1, DUSP8, MAP1LC3B, KDM6B, H2BC17, MS4A3, MED17,
TRIM8, SMG1, ZNF623, CSGALNACT1, RB1, ADAM9, STX5, TLN1, THAP1, RB1CC1, ZFAND1, CARS1, BBC3, ZZZ3, EDDM3A, CLK3, ECPAS, UNC13D, BRSK2, MEX3D, SPTAN1, ACTR3, ZNF804A, CSNK1G3, RASGRP3,
GOSR1, FBXL18, CDK5R1, NFKB2, MCL1, HMGA1, STK10, GOLT1A, STXBP1, SERPINB10, SPAG9, FNBP4, PAQR5, KIAA0408, BRD4, PSEN1, RSL1D1, FMNL3, DENND4C, EIF2B2, SH3GLB1, ANKRD11, AOC2, CIC, CCSER2,
KCNK7, CDKN2D, IARS1, OPRPN, RIOK3, CRISP1, NFIB, WAC, UBE2W, ITGB3, DST, OCRL, RNF186, CRISP2, CD55, NXPH3, NAXD, ABL1, SNAPC2, TOR4A, THBD, FILIP1L, PCGF3, PSMD7, PPP1R13B,
ZNF250, USP3, CDKN1B, YIF1B, LOC127933115, KEAP1, ZNF362, TRIO, TENT4A, SLC20A2, ATG101, PTPN14, PHEX, IL36R, SERPINB8, SF3A2, LAMTOR3, EPHA3, LIF, STAT6, FAM168B, ENOX1, BMX, MBNL2, NAB2,
ALOX12, MYH4, GPC1, TBC1D1, CDC42BPB, BDNF, INTS6, AARS1, TIE1, HMOX1, PHF8, UBR4, RHOF, BSN, MYCT1, FLNA, GMEB1, CEP57, AMOTL2, MAFG, HDAC7, PCDH1, MCC, FAM53C, EGLN2,
JUN, NCALD, ETS1, KLK1, B3GNT3, DLGAP4, POPDC2, ZNG1A, LHX2, FAM193A, POLM, HECA, TUT7, PITPNB, DOHH, CLEC5A, NSMF, PDE1A, ABLIM3, CEACAM1, HTR2A, CSNK1E, TRAF4, ITGA2, ASAP1,
EBI3, FGFR1, UBAP1, DRAP1, ETV6, ZNF586, CRX, ADGRE5, ASH1L, SLTM, SLC19A2, NHLH1, SNW1, POU6F1, TPD52L2, PTPRK, SETD1A, IL23A, DCHS1, TAS2R10, OSMR, SARS1, ZBTB44, RYR2, MAPKAPK2,
KLK10, RIPK1, PPP1R12B, CD82, PDZK1IP1, SUSD6, ZNF222, BASP1, TESPA1, KIF13B, ADORA2A, PTX3, ZBTB40, ALKBH1, KLF9, PLAGL2, SUCO, RNF4, WDFY3, RBPMS, ZNF589, DHX15, TFIP11, ANXA1, HAND2,
TCF15, NGF, TSBP1, ERC1, SMTN, LHFPL2, ZFTA, POMZP3, RRS1, PLEKHM2, RBM7, SLC4A7, RRAGC, YY1AP1, ZNF646, AADAC, KCNJ1, HS3ST1, ITPRID2, ELL, IGF1R, HSD17B1, ZNF304, EIF3J, FNDC3B,
SENP2, CLCN4, PPM1A, SNX6, YRDC, LHCGR, SRSF4, GNPDA1, TXNL4B, LMBR1L, ZBTB6, ARAP2, HSD3B1, MLNR, UMOD, CABP5, DNAJB9, ZC3H15, TTLL7, DYNLT1, ATP13A3, CLIP4, DEFB126, TAF1D, PPP2R5A,
ASNS, EHD1, GCC2, CD40, PCBP1, SH2B2, CDC42EP3, DNAJB5, FAT4, GPX5, ZNF223, GABPB1, SMG5, ZDHHC18, ZNF263, MAEA, KLK13, ATP6V1H, PSMB8, PRRC2B, ZNF410, OSBP, CHRM3, VAV2, PRND,
OR7A10, ZNF430, PPDPF, TMEM184B, KL, PER1, H1-0, DGKB, RPE65, SLC16A5, ARL8B, GOLT1B, ASCC1, SDF2, TNPO3, SAA2, ATG2B, HSF1, SETBP1, WDR1, CSF2, EIF3A, FUT1, FOXN1, SLC43A3,
EHD4, MMRN1, PDLIM5, DGKD, SNX16, SLCO3A1, SOCS2, BPNT2, DENND4A, H2AC25, CEBPG, PRTN3, KIFC3, ULK1, TSC22D1, MAPK7, HIVEP2, APBB1, KAT6B, CDKN1C, RABGEF1, SWAP70, MYO1D, GRK5, NR1D2,
RNF38, ACP3, OTOR, AGPAT4, CA6, ANKHD1, PDGFB, RLF, FAM131A, KRT7, GRAPL, KANSL1L, RIPPLY2-CYB5R4, DCSTAMP, MTA1, RAB23, HTRA1, CBFA2T2, GDI1, CGRRF1, GATAD2A, VEZT, RAP1A, PSD3, MCPH1,
BMAL2, DIS3, PPRC1, CCNJ, CEBPB, CAMSAP1, AP2A2, EPHA4, GOLM1, PHGDH, ZNF557, EIF2B5, RAD50, PDE6H, IL18RAP, OSER1, EMC7, PHC2, PRPF3, QTMAN, PSAT1, BICRA, TRIP12, ZKSCAN2, WWC1,
ZNF343, SLC38A1, ZSCAN9, BUD31, NPPA, DCC, PNRC1, BCL6, TNFRSF10B, LRRFIP1, GRIK3, OR10H3, TACR2, CAMLG, PHF1, BCL2L13, BRS3, MAML1, ZNF148, COLEC11, ZNF112, FGD6, NEUROD2, CD2AP, CTNND1,
AICDA, SNX19, PLSCR1, PTCD2, KLHL24, LRP12, RBM5, RELA, MRPS10, SMG9, PPP1R26, ARL4D, CCR7, ARHGEF28, AIRIM, PAPPA2, UTP14A, POU3F1, TEAD3, WLS, LRRC32, FBXW11, ANXA3, EMCN, CHAMP1,
VNN2, CEACAM6, GADD45B, TMC7, RYBP, MYNN, TM4SF1, SPAG4, GTPBP2, MOCS3, IL12B, ATP6V1E1, MIDEAS, WDR44, TSHZ2, MAGIX, FBXO46, LOC124906741, CDC34, GPR39, IL24, TBR1, ZNF510, SLC35G2, ZNF358,
KDM7A, RAB11FIP5, ZNF549, SPINK1, SEMA7A, ZNF12, NFKB1, SEC14L1, MAD2L1BP, KCNG1, HS3ST3B1, PLPPR1, GNA11, PPP1R15A, MAGEB4, CDKL3, CTDSPL, ZNF282, ST14, HOXD3, PRKN, DAPP1, RRAGD, CDH9, DNAJB4,
CORO7-PAM16, ATOSB, BMP6, ZNF701, ISG20, PIK3R5, VPS39, SLC12A2, FADD, CACTIN, ZNF609, CLCNKA, FEZF2, NCAN, ELOC, TSTD2, IGF2BP3, ZBTB38, RAPGEF4, AKAP17A, DOCK9, PPP1R13L, FURIN, TRIM62, RPS6KA5,
RTN2, EIF4H, RASSF2, TM4SF5, SF3A1, STIM1, CLIP1, CDA, PSMD9, RAD54L2, NSUN7, CNKSR3, DNASE2B, SLCO2A1, SSTR2, ABHD5, CSRNP3, STK24, ELANE, MYO1E, RAMP1, CRYGB, CSRP1, CSRNP2, ATP6V1B1,
TAF4B, SHC2, PBRM1, NRSN2, NTNG2, WIPF1, BAG2, KCMF1, OTUD3, TSC1, HBP1, LDHA, MNAT1, EMSY, LOC122526780, TNFSF15, FBXW7, GSK3B, COL4A2, TSG101, MAP3K2, ZNF507, RBM15, POM121C, CXCR5,
BCAN, LOC124900275, ELL2, COPS5, SPINT4, GPATCH3, EIF4A2, ZNF35, TJP1, MINDY2, PRAMEF10, DAZL, RNF103, MFAP1, PLPP6, PPP1R16B, MARK4, ZNF682, AFG2B, NEDD4L, SLC52A2, BIRC3, AOX1, ITGB5, SERPINE1,
SLC26A4, ANXA8L1, BAX, DAZ2, TNFRSF10D, MKLN1, OLIG2, ARHGAP12, NSD3, KCNN3, CORO1A, EGR3, TRMO, PLN, TESK1, UPF1, REXO4, PORCN, LYVE1, RGCC, NCOR2, P2RX2, ATP6V1C1, SS18, VPS37B,
CPM, FOLR3, ZBTB20, ITGA6, LPP, TMEM127, TBL2, HECTD3, ADGRL4, AMPD3, SHB, ZNF212, GP6, PF4V1, EPB41L4A, STXBP2, BMP10, ARHGEF17, NPHP1, BYSL, AVL9, SREBF2, ZNF141, BDH1, ZFAND3,
RRP12, PVR, WDR76, GPR3, AOC1, RUBCN, BCL2L1, ELSPBP1, ALOX15B, MICAL2, UTP25, ZNF592, MARF1, ATG16L1, SOX18, EXOC6B, ABCB9, SRCAP, LRRTM2, PTPRF, FBXO28, DSTN, TINAGL1, NR5A2, ART4,
OLA1, NKAIN1, N4BP3, TMEM260, ADGRF5, KCTD9, ZNF532, HAUS3, CLK4, PEDS1, APOLD1, GOLGA7, HNRNPUL1, USH2A, NXF3, PLAAT1, FEM1B, SIRT1, SEC16A, BCAR3, GATA6, DIRAS2, ALOX12B, BTAF1, ZNF460

Decreased expression (771):
B4GAT1, TARBP1, PGM1, ICAM3, PCCB, POLE2, STUB1, CDC20, CCNB1, ALDOC, DECR1, MRPL12, BLCAP, PSRC1, CEBPA, AKR7A2, FGFR4, DERA, PARP1, NIPSNAP1, COG7, CNDP2, POLR2I, GLOD4, PGAM4,
ZW10, SKIC2, CCNA2, INTS3, TRAP1, COG4, SLC2A6, CBR1, PAFAH1B3, DCK, PSME2, MLEC, AURKB, HMGCR, PECR, DHRS7, MELK, SLC5A6, PSMG1, TCTN1, USP6NL, PCBD1, NLRP2B, SLC35A1, HSD17B11,
POP5, MYBL2, SNRNP25, KLHDC2, TOP2A, TLCD3A, TMEM109, SH3D19, NT5DC2, PLA2G15, LAGE3, AMDHD2, HADH, IDH1, PCYT2, RUVBL1, TMEM97, RPIA, PLEKHJ1, LOC124907782, C2CD5, TWF2, HMGA2, ADI1, TSEN2,
MYCBP, ALG6, NUCB2, FIS1, MIS18A, GLT8D1, MRPS16, CHMP6, POLR1A, PCNA, CD320, CETN3, CCNB2, LBR, TSPAN6, SLC25A10, PLK1, PSMD10, PROS1, FN3KRP, CDK1, GAA, FDFT1, NAGPA, ITGAE,
PIK3R4, ECH1, TRIP13, NFIL3, CENPX, TCTA, CDK4, SLC37A4, SOAT2, TEDC2, HMGCS1, NUDT6, FKBP3, ASPSCR1, SKIC8, HEBP1, PPIC, MRPL19, PSME1, BIRC5, ELAC2, WDR70, GPS1, ST6GALNAC2, HACD3,
AGBL5, BCL7C, ABCB6, HSPB1, HLA-DMA, SCCPDH, UROS, B4GALT7, CETN2, ABHD14A, PHKB, HSD17B10, ARFIP2, SCAND1, ALDH5A1, HSD17B8, DAG1, DHRS1, LGALS3BP, CYBC1, PRCP, SNX17, SCGB1D1, CPSF4, PMM2,
PAGR1, MAGED1, DHRS4, SCARB1, LYRM9, FXN, TMEM14A, KDELR3, SLC25A1, HAT1, GLRX5, SLC38A10, ACOD1, SLC27A5, GSTM2, PDIA5, VPS45, NDUFS6, TMEM106C, ECHS1, NME1, GCDH, DLGAP5, CENPS-CORT, COA4,
NENF, GFUS, SMCO4, GATD3, CDCA3, DFFB, NEK4, DHRS11, PTTG1, P3H3, MAT2A, PNPO, TRMT2B, COQ3, HMBS, DNPH1, MSH2, SDF2L1, OXLD1, SAMM50, FASTK, UBE2C, STIMATE, APEH, UQCR10,
ATP8B2, TIMELESS, DECR2, LRRC61, CPNE3, GINS2, METTL9, SLC35B1, EMC9, DHFR, RUVBL2, DTYMK, FAAP100, SEPHS1, CERS1, MCM10, SEC61A2, HACL2, DUS1L, DGCR6L, TARBP2, ELP5, PLCB3, ATRAID, RWDD3,
ADCY7, CCS, ABCF3, VRK1, MSH6, TRAPPC3, TMEM50A, POLD1, HMGN3, AKAP8, BTN3A2, KIF4A, NME3, NDUFS3, CZIB, IGLL1, MGST2, LRIG1, ETFB, UNG, HBQ1, C5, NDUFAF3, RNF130, GALK1,
IARS2, PSMB3, SIDT1, NHP2, NUP210, TFDP1, MRPL11, CEP131, CARHSP1, KDM8, STAT1, SPDEF, PIP4K2B, MYL6B, SPA17, MRPS7, GYG2, PSMB10, CCNE1, LSM5, CSTPP1, QPRT, PXMP2, MYO15A, DEXI,
NTHL1, BOLA1, POMGNT1, TMEM177, GTF2H4, SLC25A20, ALDH9A1, CFAP20, CRELD1, DSCC1, CKLF-CMTM1, CHAF1A, G3BP1, G6PC3, CHMP4B, ALDH18A1, ERBB2, TMEM161A, MDH1, PRUNE1, PIERCE1, KIF11, KANSL1, NAAA, THADA,
NUP107, IL11RA, PALB2, LIME1, WRAP53, DNMT3B, WDR77, B9D1, KIF22, HMMR, RBKS, LYRM1, TSPAN4, GINS1, OGFOD3, CD58, HMGN2, AMT, TRMT61B, CIDEB, TAGLN, MGMT, SCAMP2, SARS2, SMARCD2,
GSTK1, BZW2, GTF2A2, GLYAT, PYCR3, MAGED4B, P3H4, CHAD, PDGFRL, SNX10, MRS2, ASB13, OCEL1, ZDHHC24, TKFC, ACOT13, MRPL30, TTLL1, KHK, SIGMAR1, CSRP2, NDRG3, TBL3, TMEM50B, YIF1A,
PARN, PYCARD, PIGF, ANAPC15, SEC13, QTRT1, DDX3Y, PDE6D, POLR2L, SLC9B2, VASH2, PRMT7, H2AX, TMEM135, ATP5MC1, TOM1L1, NUDT1, EIPR1, MAD2L1, HIRIP3, BSCL2, MYH10, MACROH2A2, MYL9, PRR7,
PEX11B, CBY1, CD99, SNRPA, PCOLCE, EPB41L2, TTC31, TCTN3, PYGL, FANCG, GAMT, NISCH, CDK5, STMN1, RPP40, TTC38, SPIN2B, HSPA14, CDCA8, GMPPA, C1QTNF3, CD36, LSM4, BANF1, SULT1A2,
BAHCC1, GYS1, CRYZ, CENPA, CHST12, EEF2KMT, COQ4, COA3, NME4, SRSF3, TRMT5, PTPN6, DYNC2LI1, GALNT1, MTMR4, HACD1, UQCRC2, ATPAF2, CENPM, SIRT3, THAP11, LUM, ATP5IF1, TK1, IDI1,
TM7SF3, KDELR2, HAGH, LSM3, S100A1, PDF, MKS1, DCXR, SHQ1, DUT, MINPP1, TBCE, CUTA, DENND2D, SERINC5, COPS7B, NDUFA7, NSMCE4A, XRCC3, ALDH7A1, JMJD4, SLC25A11, MRPL23, NFE2, ATP5MF,
LSM2, PMPCA, TMED10, ASF1B, DHX57, EDEM1, PRPSAP1, UBA7, MRPS31, EXOSC9, DNMT1, BTN3A1, STX10, ZNF274, MSRB2, DNTT, ASGR1, PFKL, MS4A6A, COPS7A, DNAAF11, ANXA7, NASP, ATP7B, NDUFA3,
POLE, VCAM1, ENDOG, UXT, THAP7, DROSHA, PKIG, PGRMC1, ERI3, DPH2, MRPL34, ZNF83, TNFSF12-TNFSF13, ANK1, TMEM231, PIP5K1B, STAU2, UBE2L6, KPTN, LOC124907837, TTC12, CHRNB2, SULT2A1, CDCA4, LAIR1,
ABHD10, CRELD2, TBC1D10C, NUP85, RAD51AP1, SDR39U1, HOXA10, ZAP70, GALT, POLR2G, BNIP3, CDC45, TMEM9B, TMEM160, OXA1L, DNAJC4, RSU1, ADISSP, SPARC, EXTL2, NFIX, ACY1, CIB2, HIBCH, FAM8A1,
ACADS, COMMD4, UBA5, VANGL1, BLOC1S1, NTM, LOC128966610, CCDC86, RFNG, NUDT18, PDLIM2, SELE, EFNA4, BCKDHB, SIVA1, CDK2AP1, SHFL, THOC6, RWDD2A, LSM7, TBC1D8B, SRSF2, GOLGA8N, MTHFD1, MRPL16,
VAV3, MLF1, BUB1B, MXRA5, MTFR1, GPN1, AGMAT, LY86, NR1H3, PDCD6, COMMD9, RHOBTB1, TSR3, ACSF2, ISOC2, HEMK2, GTF3C1, TRAPPC12, CFAP298, PRMT1, GTPBP8, COL6A3, ACHE, TOR3A, TMX1,
PEPD, RBBP4, ADA2, MRPL17, IFT52, BBOF1, TUBA1B, COPZ2, PCYOX1L, CLCC1, NCAPG2, SUV39H1, SERPINF1, CCNF, SPCS1, EBAG9, MLST8, YIPF2, LRRC40, NDUFC1, ABCC6, ANGPTL8, ZBED1, ZWINT, MRNIP,
SSR1, SLC17A6, ITFG1, SOD1, ERG28, ITGB3BP, DALRD3, SELL, SLC6A11, TXNDC5, NAA40, PCTP, PTCD1, VKORC1, CPED1, FLT4, PAAF1, PRC1, UNC119B, LRRC15, TMEM53, NDUFA1, IGSF1, CAMKMT, NCAPH,
GMNN, SESN1, TBC1D9B, COQ7, FOXM1, NPY, GALNT11, STAP2, ATP6V0E2, ADAMDEC1, ARF5, PIH1D1, ARL2BP, SLC2A1, POLA2, AHCY, RRM2, U2SURP, LDHD, IL2RG, IGFLR1, DNASE1L1, B4GALT6, ANOS1, BCKDK,
NMRK2, DOLPP1, MATN4, SGSM3, CDK5R2, P2RY14, CTSW, LGR5, SLC25A15, GINS3, NDUFS7, GCSH, TMT1A, ZMYND10, MRPL46, PPP4C, XAF1, CAND2, FANCI, NDUFA9, COL5A1, CDKN3, MYH3, GSTM4, DGAT1,
SCG2, PPP2R3B, XPO1, SYCP2, PDIA6, VCAN, ATOX1, GCH1, CHAF1B, XYLT2, TMEM134, ZMYM3, NELFCD, SDHB, R3HDM2, CD96, PDIA4, MCAT, PAICS, KIF15, NDUFAB1, SPINK2, ASGR2, MAP1LC3C, QDPR,
ANP32E, NCLN, SORL1, REEP2, LAS1L, BCAS3, S100A9, RPH3A, FAHD2A, LANCL1, PHB2, BIRC7, POMC, DNAAF5, COL1A2, BABAM1, TSKU, COX16, DGKH, CBR4, BBS1, HEMK1, HOXA5, GDPD5, LOC102724594,
CPPED1, S100B, HEATR3, SPAG5, KIF18B, HLTF, A1CF, MAPK3, PFAS, TSNAX, HMGB1, CRTAP, NFS1, HACD2, MPPE1, HAUS7, TFAM, TNNT3, MTX1, AGL, C1S, BST2, VWA5A, TSPAN7, PACSIN3,
FZD2, ORC6, TBC1D31, CD69, XK, TAPBPL, FES, TXNRD3, BLMH, HDAC2, NTS, FABP5, THOC1, RMI1, NCAPD2, ELAVL1, WDR3, PRR5, ALG9, TTC13, NUBPL
